Set: ESR2 knockdown 96h HCC515
Species: Homo sapiens
Database: Enrichr library L1000 Kinase and GPCR Perturbations
Set type: genes differentially expressed after knockdown, knockout, mutation or overexpression of the named gene
Resource: https://clue.io/

Up-regulated or higher (300):
AAK1, ABCF1, ACHE, ACTB, ACTL7A, ADAM30, ADARB1, ADCY10, ADGRV1, ADM2, ADRA1A, AKAP6, ALX4, ANKH, ANXA2P1, ARL15, ASIC3, ASIC4, ASTN1, ATOX1, ATP1B4, AZGP1P1, B3GALT1, BAG6, BIRC7,
BMP3, BMP8B, BPNT1, BRF1, BTF3P11, BUB1, C5AR2, CABP2, CCNB1, CCT8L2, CDKN2A-AS1, CHRNA4, CHRNA6, CHRND, CMKLR1, CPLANE1, CRACDL, CRLF2, CRX, CRYBA1, CSF2RA, CSNK1A1, CSNK2B, CTAGE11P, DENND6B,
DGKQ, DLG4, DMWD, DNAJC28, DNASE2B, DOCK5, DOCK9, DRD3, DUSP21, DVL3, EEF1G, EFNA2, ELK4, ELOA2, ENTREP2, EPHA5, EPHX2, ERC1, ERCC2, EXOSC1, EXOSC9, FASLG, FBXL18, FBXO4, FBXW10B,
FBXW2, FGF18, FLJ11292, FNDC8, FOXB1, FOXE3, GABRB1, GAD2, GALNT8, GAPDH, GAS8-AS1, GFOD2, GH2, GHRHR, GIPR, GJA5, GK2, GLP2R, GLRA1, GLRA3, GMNN, GNAT1, GP5, GPR135, GPR37L1,
GPR4, GPR85, GRIA1, GRIA3, GRID2, GRIK1, GRIN2B, GRIN2D, GRK4, GRK6, GRM7, GSG1, GUCY2D, H4C7, HECW1, HES2, HPS6, HPX, HTR4, HTR6, HTR7P1, HUNK, IL12RB1, IL17A, IMPACT,
INHA, ITGAM, ITGB1, ITIH3, IZUMO4, JAK3, KCNA2, KCNJ4, KCNJ9, KCNK13, KIAA1654, KIF25, KIR2DL1, KISS1, KPNA6, LBX1, LILRB5, LILRP2, LIME1, LINC00474, LINC01711, LOC100093698, LOC100131298, LOC100294145, LOC400084,
LOC441601, LOC729799, LPCAT1, LY6G6E, LZTS1, MAGEL2, MAPK11, MBNL2, MBP, MCF2, MCF2L2, MEA1, MEGF8, METTL2B, MFAP1, MFSD11, MMP20, MPL, MROH9, MSH4, MTNR1A, MUSK, MYCT1, MYL7, MYO5A,
MYO7A, MYO7B, NAG18, NEU3, NF2, NOP14-AS1, NR2E3, NR5A1, NSA2, NUDT7, NVL, OCM2, OPRD1, OPRM1, OR10H2, OR2B2, OR2B6, OR2W1, OR3A2, OR7A17, OR7C1, OR7E24, OSGIN2, OTOF, PCDHGA11,
PDC, PDCD1LG2, PDHA2, PDPK1, PEF1, PGK2, PGP, PHF20L1, PIN1P1, PIP5K1A, PKD2L2, PLBD1, PLSCR2, POLR3C, PPP1R37, PPP2CB, PPP2R2B, PPY2P, PRDM11, PRDM8, PRKACG, PRKN, PRSS53, PSKH1, PTH1R,
PTK2B, PTPRJ, RASA1, RASAL2, RASSF1, RBM26, RBMXL2, RECQL5, RNF121, RNF40, RO60, RPL6, RRN3P1, RRP9, RS1, SCN11A, SCN2B, SERGEF, SH2D3C, SKIL, SLC19A4P, SLC25A1, SLC2A4, SLC6A2, SLC7A4,
SLC8A1, SMYD5, SPACA1, SPAG11A, ST3GAL4, ST8SIA4, STK38, TAAR3P, TACC1, TACR2, TBC1D22A, TBX1, TCEA2, TCP10L3, TEX41, TFPT, TMEM208, TMEM59L, TMEM94, TNFSF11, TNKS, TRANK1, TRBV10-2, TRIM48, TSPAN2,
TSSK2, TTLL3, UBE2D1, USP32, VEGFB, VHL, VIPR2, VPS53, WNT1, XPNPEP1, XRCC4, ZBP1, ZFHX2, ZNF205-AS1, ZNF221, ZNF234, ZNF362, ZNF41, ZNF460, ZNF484, ZNF749, ZPR1P1, ZSCAN12, ZSWIM8, ZYX

Down-regulated or lower (300):
BTD, NRF1, LIMD1, SNX27, L3MBTL1, ARL4D, ULBP1, DIAPH2-AS1, FMO6P, LINS1, KDM4D, PTH, SAYSD1, SCAND2P, NGDN, CHRNE, MAPK8IP3, TMEM151B, PCDH11Y, DDO, TBL1Y, PART1, PLCB2, OR10H1, CEBPA,
MCM5, LOC80054, CEP85, CNTN2, RBM34, MYO19, WASHC4, ASPSCR1, SLC5A12, CEACAM3, TCF7L2, PDE3A, DNAJC16, GDAP1L1, OR6A2, HEATR6, TIMELESS, MAPK14, SPTLC2, CUZD1, SAXO6, ST8SIA3, TRPC7, SMG7, CCDC7,
CDC42EP2, EYA3, ST3GAL6, CFAP74, RGCC, RABGAP1, SNED1, PLEKHM1, POLR1E, CAPN6, ADRA1D, ASF1A, CCDC30, SCLY, NUMA1, EHMT1, SAFB, ATG7, KCNG1, CCDC57, SLCO1A2, QSER1, AHI1, LAMB4, SMARCC1,
MPPED1, ATP5IF1, GPR161, ZNF318, EED, TEDAR, DCAF15, THAP11, MEFV, ACRV1, SDK2, DRICH1, IFNA21, CDC14A, MS4A2, TCL6, PSMA2, DGCR11, KCNA4, RGS20, PIDD1, TRIT1, SPDL1, EPPIN, SLC25A40,
LOC646934, DUSP26, POU6F1, TRAF2, SPATA6L, THSD4, RDH8, SLC16A10, HTN3, TCF20, SRRT, SLC18A1, CRYBA4, DDX23, CEP250, CBLN1, IRF5, PATJ, LYPLA2P1, RASGRP2, LOC100130741, POLE, SLC25A16, LIG3, LCMT2,
TIA1, CDSN, NMT1, H3C6, TPSD1, AVL9, ZNF208, BEND5, GFER, LOC157562, PBRM1, PLOD3, WNT2B, IGKV1D-8, DES, DEFB126, GFRA3, CSRP1, PRPH2, PGPEP1, AKIRIN2-AS1, GLS2, CRKL, OVOL1, CERT1,
PHTF2, STEAP1B, MLLT10, CCN6, SFRP5, PDGFRB, ZNF432, GPR50, MCUB, TRNAU1AP, RPS13, PLAA, POLM, PNLIPRP1, NALF2, HOXB2, ROR2, RPGRIP1L, FGF23, ZNF335, ARIH1, TUT4, LIMS1, NDUFB2, PFDN1,
MGAT5, UNKL, LEF1, KIAA0485, SSX3, SLC43A1, LOC100287483, LOC100272228, GRK2, SMPD3, SNRNP25, SLC30A4, SNRK, GRK3, FAM224A, MPP3, GARNL3, LIM2, ZNF442, NUP98, CACNA1I, IFNA10, BTRC, GRTP1, MED13,
LOC100506571, TBX5, MTERF4, H3C1, YJU2B, SGF29, CEP350, FAM204A, ANXA2, OR3A3, BAZ1A, TMX4, MTNR1B, OPRL1, OSBPL10, GDF5, RALY, C1orf35, HUWE1, KRT35, AGFG2, PTH2R, TLX1, DNAAF8, PRM2,
IKZF2, ANKRD12, L2HGDH, IL36G, RFX3, TAS2R13, MON2, TARDBP, KRTAP5-9, PSMC3IP, DTNB, PRKAG2, RPS15, SMPD1, ITPKA, MAGEA10, SNAP91, PRKAA2, LINC01565, DDX46, ADAM7, OR2S2, SPART, PKD1, PTPRC,
BCL9, TES, VKORC1, ABCB9, GTF2A1, TAS2R7, HSPA12A, PTPRR, ANKRD26, CCKAR, MATN1, PPP6R1, FEV, CBL, TMC7, MED8, ZNF444, ENDOU, AIRE, NOL9, ZCCHC4, LGALS13, TBX4, TUBA8, LRRC14,
E2F1, RPS6KA6, TNRC6B, FBXO24, ZNF257, TAS2R4, NPTX2, RPL27, CRBN, GABRG3, GPR45, KCNAB3, HACL2, IFNA2, ING3, CDC25A, NFX1, ATP11A, ASF1B, GPR107, CEP164, ZSCAN2, CCDC9, ZNF79, TTC17
